Organism: Homo sapiens
Source: Enrichr library LINCS L1000 Chem Pert
Set type: genes differentially expressed after treatment with a drug or compound
Resource: https://clue.io/

Up-regulated or higher (100):
ABHD6, ADRB2, AGAP2, APBB2, ART3, ASB4, ATP5F1D, AURKA, B4GALT4, BAZ2A, BBS9, BCL10, BMP8A, BNIP3L, CAPG, CAPZA2, CCN2, CCND3, CENPS, CPNE6, CPOX, CRB1, CTSL, CYP51A1, DDX31,
DIPK2B, DMWD, DPF2, DTNA, ENDOU, FAIM, FAM131B, FAM234B, FBXO38, FGA, GAS2, GLUL, GOLGA1, HAVCR1, HEBP1, HLF, HLTF, HSPG2, IDUA, IFNW1, IL27RA, ING1, INPP4B, ITGB3, KCNJ12,
KCNMA1, KIF1B, KIRREL1, KLC2, KRIT1, KRT4, L1CAM, LAMB4, LARP1, LDHC, LINC00115, LOX, MACF1, MAP3K3, MIS18A, MLLT10, NOSIP, NPM1, NPR1, NUBP2, OGFRL1, OPRM1, OR10J1, OSM, PEG10,
PITPNM1, PLCB3, PLEKHH3, PMVK, PTPRC, RAB11FIP2, RAB3GAP1, RALGDS, RAP2A, SLC14A2, SLC26A1, SYNRG, TALDO1, TANC2, TCF12, TGFB3, TMCC1, TMT1A, TMX1, TNK2, XPO7, ZNF329, ZSCAN5A, ZSWIM1, ZWILCH

Down-regulated or lower (67):
- PSMA7 (proteasome 20S subunit alpha 7)
- COL4A6 (collagen type IV alpha 6 chain)
- GDPD5 (glycerophosphodiester phosphodiesterase domain containing 5)
- ZC2HC1C (zinc finger C2HC-type containing 1C)
- APOC1 (apolipoprotein C1)
- DNASE2 (deoxyribonuclease 2, lysosomal)
- IFNA21 (interferon alpha 21)
- BTN3A1 (butyrophilin subfamily 3 member A1)
- TFDP1 (transcription factor Dp-1)
- KIF2C (kinesin family member 2C)
- DAXX (death domain associated protein)
- CUL9 (cullin 9)
- ATP6V0A1 (ATPase H+ transporting V0 subunit a1)
- AP3S2 (adaptor related protein complex 3 subunit sigma 2)
- COL5A1 (collagen type V alpha 1 chain)
- UTP25 (UTP25 small subunit processome component)
- ARHGDIB (Rho GDP dissociation inhibitor beta)
- BTF3P11 (basic transcription factor 3 pseudogene 11)
- CTNND2 (catenin delta 2)
- ELAVL1 (ELAV like RNA binding protein 1)
- COL4A3 (collagen type IV alpha 3 chain)
- ACOT13 (acyl-CoA thioesterase 13)
- IPO9 (importin 9)
- SLC25A16 (solute carrier family 25 member 16)
- CCR9 (C-C motif chemokine receptor 9)
- HCK (HCK proto-oncogene, Src family tyrosine kinase)
- BIRC3 (baculoviral IAP repeat containing 3)
- ANG (angiogenin)
- ARHGEF40 (Rho guanine nucleotide exchange factor 40)
- GPATCH3 (G-patch domain containing 3)
- TSPAN3 (tetraspanin 3)
- CCDC144A (coiled-coil domain containing 144A)
- CD24 (CD24 molecule)
- FOXO4 (forkhead box O4)
- BABAM2 (BRISC and BRCA1 A complex member 2)
- RPN1 (ribophorin I)
- OSGIN1 (oxidative stress induced growth inhibitor 1)
- ASB1 (ankyrin repeat and SOCS box containing 1)
- CCZ1 (CCZ1 vacuolar protein trafficking and biogenesis associated)
- BHMT (betaine--homocysteine S-methyltransferase)
- C2CD2 (C2 calcium dependent domain containing 2)
- CD84 (CD84 molecule)
- BCAT1 (branched chain amino acid transaminase 1)
- CCT8L2 (chaperonin containing TCP1 subunit 8 like 2)
- NRIP3 (nuclear receptor interacting protein 3)
- CCL8 (C-C motif chemokine ligand 8)
- CD7 (CD7 molecule)
- CDH18 (cadherin 18)
- OXCT1 (3-oxoacid CoA-transferase 1)
- COPS8 (COP9 signalosome subunit 8)
- FERMT2 (FERM domain containing kindlin 2)
- BMP7 (bone morphogenetic protein 7)
- DRD1 (dopamine receptor D1)
- ACAT2 (acetyl-CoA acetyltransferase 2)
- GFI1B (growth factor independent 1B transcriptional repressor)
- GORASP2 (golgi reassembly stacking protein 2)
- RRN3 (RNA polymerase I transcription factor RRN3)
- CGGBP1 (CGG triplet repeat binding protein 1)
- XK (X-linked Kx blood group antigen, Kell and VPS13A binding protein)
- CLBA1 (clathrin binding box of aftiphilin containing 1)
- APPBP2 (amyloid beta precursor protein binding protein 2)
- ASGR2 (asialoglycoprotein receptor 2)
- BBS4 (Bardet-Biedl syndrome 4)
- FRAT1 (FRAT regulator of Wnt signaling pathway 1)
- AGXT (alanine--glyoxylate aminotransferase)
- PLS1 (plastin 1)
- ABCC8 (ATP binding cassette subfamily C member 8)

Gene set: CPC006 EFO27 6H-bml-259-80.0
